CPC006 U937 6H-ag14361-25.0
Homo sapiens, Enrichr library LINCS L1000 Chem Pert

Set type: genes differentially expressed after treatment with a drug or compound
Resource: https://clue.io/

Up-regulated or higher (133):
- AAGAB (alpha and gamma adaptin binding protein)
- ABCA5 (ATP binding cassette subfamily A member 5)
- ABCA6 (ATP binding cassette subfamily A member 6)
- ACAA2 (acetyl-CoA acyltransferase 2)
- ACOX1 (acyl-CoA oxidase 1)
- AKIRIN2-AS1
- AKR1A1 (aldo-keto reductase family 1 member A1)
- ALG12 (ALG12 alpha-1,6-mannosyltransferase)
- AMDHD2 (amidohydrolase domain containing 2)
- APMAP (adipocyte plasma membrane associated protein)
- APOA1 (apolipoprotein A1)
- ARHGAP19 (Rho GTPase activating protein 19)
- ASCL1 (achaete-scute family bHLH transcription factor 1)
- ASPH (aspartate beta-hydroxylase)
- ATP2B1 (ATPase plasma membrane Ca2+ transporting 1)
- ATP5F1D (ATP synthase F1 subunit delta)
- ATP5MJ (ATP synthase membrane subunit j)
- ATXN2L (ataxin 2 like)
- B4GALT7 (beta-1,4-galactosyltransferase 7)
- BTBD7 (BTB domain containing 7)
- C1QA (complement C1q A chain)
- C2orf68 (chromosome 2 open reading frame 68)
- CADM4 (cell adhesion molecule 4)
- CAPG (capping actin protein, gelsolin like)
- CASP1 (caspase 1)
- CAST (calpastatin)
- CCND3 (cyclin D3)
- CDC14B (cell division cycle 14B)
- CEP68 (centrosomal protein 68)
- CEP76 (centrosomal protein 76)
- CLCN4 (Cl-/H+ antiporter 4)
- CLN8 (CLN8 transmembrane ER and ERGIC protein)
- CLU (clusterin)
- COPS7B (COP9 signalosome subunit 7B)
- COPZ1 (coat protein complex I subunit zeta 1)
- COX7C (cytochrome c oxidase subunit 7C)
- CTBP2 (C-terminal binding protein 2)
- CTSE (cathepsin E)
- CYP51A1 (cytochrome P450 family 51 subfamily A member 1)
- DAPK1 (death associated protein kinase 1)
- DCAF11 (DDB1 and CUL4 associated factor 11)
- DMWD (DM1 locus, WD repeat containing)
- DNMT1 (DNA methyltransferase 1)
- EDEM3 (ER degradation enhancing alpha-mannosidase like protein 3)
- EID1 (EP300 interacting inhibitor of differentiation 1)
- ENDOU (endonuclease, poly(U) specific)
- ENPP1 (ectonucleotide pyrophosphatase/phosphodiesterase 1)
- ENSA (endosulfine alpha)
- EPS8L1 (EPS8 signaling adaptor L1)
- EPS8L2 (EPS8 signaling adaptor L2)
- ESYT1 (extended synaptotagmin 1)
- ETAA1 (ETAA1 activator of ATR kinase)
- EXOSC4 (exosome component 4)
- FAM149B1 (family with sequence similarity 149 member B1)
- FBXO21 (F-box protein 21)
- FHL2 (four and a half LIM domains 2)
- FPGS (folylpolyglutamate synthase)
- FRMPD4 (FERM and PDZ domain containing 4)
- FYN (FYN proto-oncogene, Src family tyrosine kinase)
- GNAT1 (G protein subunit alpha transducin 1)
- GPER1 (G protein-coupled estrogen receptor 1)
- HNRNPA3 (heterogeneous nuclear ribonucleoprotein A3)
- HNRNPL (heterogeneous nuclear ribonucleoprotein L)
- HRH3 (histamine receptor H3)
- HUNK (hormonally up-regulated Neu-associated kinase)
- HUS1 (HUS1 checkpoint clamp component)
- ICAM2 (intercellular adhesion molecule 2)
- IDH3A (isocitrate dehydrogenase (NAD(+)) 3 catalytic subunit alpha)
- IDH3B (isocitrate dehydrogenase (NAD(+)) 3 non-catalytic subunit beta)
- IDH3G (isocitrate dehydrogenase (NAD(+)) 3 non-catalytic subunit gamma)
- IFT122 (intraflagellar transport 122)
- IFT81 (intraflagellar transport 81)
- IGF2R (insulin like growth factor 2 receptor)
- IGFALS (insulin like growth factor binding protein acid labile subunit)
- IGFBP1 (insulin like growth factor binding protein 1)
- IGHM (immunoglobulin heavy constant mu)
- IL27RA (interleukin 27 receptor subunit alpha)
- IMPDH1 (inosine monophosphate dehydrogenase 1)
- IPPK (inositol-pentakisphosphate 2-kinase)
- ITGA8 (integrin subunit alpha 8)
- ITGB3 (integrin subunit beta 3)
- KARS1 (lysyl-tRNA synthetase 1)
- KBTBD11 (kelch repeat and BTB domain containing 11)
- KCNA10 (potassium voltage-gated channel subfamily A member 10)
- KCNA2 (potassium voltage-gated channel subfamily A member 2)
- KCND3 (potassium voltage-gated channel subfamily D member 3)
- KCNK5 (potassium two pore domain channel subfamily K member 5)
- KLHL20 (kelch like family member 20)
- KLHL35 (kelch like family member 35)
- KNL1 (kinetochore scaffold 1)
- LRBA (LPS responsive beige-like anchor protein)
- MEST (mesoderm specific transcript)
- MIA2 (MIA SH3 domain ER export factor 2)
- MPP3 (MAGUK p55 scaffold protein 3)
- MPZL1 (myelin protein zero like 1)
- MRPL24 (mitochondrial ribosomal protein L24)
- MTCL1 (microtubule crosslinking factor 1)
- NALF2 (NALCN channel auxiliary factor 2)
- NOS2 (nitric oxide synthase 2)
- NOX1 (NADPH oxidase 1)
- NPAS1 (neuronal PAS domain protein 1)
- NPAS2 (neuronal PAS domain protein 2)
- NRXN2 (neurexin 2)
- P2RY14 (purinergic receptor P2Y14)
- P2RY2 (purinergic receptor P2Y2)
- PDE4DIP (phosphodiesterase 4D interacting protein)
- PHC1 (polyhomeotic homolog 1)
- PLCE1 (phospholipase C epsilon 1)
- PMPCA (peptidase, mitochondrial processing subunit alpha)
- POU3F2 (POU class 3 homeobox 2)
- PPFIBP2 (PPFIB scaffold protein 2)
- PPIA (peptidylprolyl isomerase A)
- PRR14 (proline rich 14)
- PTPRC (protein tyrosine phosphatase receptor type C)
- RAB3GAP2 (RAB3 GTPase activating non-catalytic protein subunit 2)
- RBCK1 (RANBP2-type and C3HC4-type zinc finger containing 1)
- RPS16 (ribosomal protein S16)
- SHTN1 (shootin 1)
- SIRT3 (sirtuin 3)
- ST3GAL6 (ST3 beta-galactoside alpha-2,3-sialyltransferase 6)
- STUM (stum, mechanosensory transduction mediator homolog)
- STX16 (syntaxin 16)
- SYNRG (synergin gamma)
- TAF4 (TATA-box binding protein associated factor 4)
- TAF6 (TATA-box binding protein associated factor 6)
- TBC1D1 (TBC1 domain family member 1)
- TCF12 (transcription factor 12)
- TCP11L1 (t-complex 11 like 1)
- WASHC3 (WASH complex subunit 3)
- WFDC8 (WAP four-disulfide core domain 8)
- XK (X-linked Kx blood group antigen, Kell and VPS13A binding protein)
- YRDC (yrdC N6-threonylcarbamoyltransferase domain containing)
- ZKSCAN4 (zinc finger with KRAB and SCAN domains 4)

Down-regulated or lower (115):
ACAT1, ADAMTS2, ALDH4A1, ALDH9A1, ALDOA, ALMS1, ANXA11, APOBR, ARF1, ARHGAP35, ARID3B, ARRB2, ASB1, ATP6V1D, ATXN3L, ATXN7L1, BABAM2, BCAT2, BECN1, BET1, BMP15, BOP1, BSPRY, CA5A, CASP6,
CBR3, CD209, CDC16, CDC42, CDK10, CENPC, CEP57, CHIC2, CHMP6, CLEC1B, CMKLR1, CPSF6, CRISP3, CXCR1, CYP2C9, CYP3A43, DENND3, DHRS2, DKFZP434A062, DLAT, DNAAF2, DRAP1, DSCC1, ECEL1, EHD2,
EML3, EPB41L2, ERC2, FAM13A, FAM163A, FBXW4P1, FEV, FGA, FKBP4, FST, GABRA4, GATA3, GFER, GNAS, H2BC8, HEG1, HMG20B, HSPH1, HTATSF1, IGHM, IKBKE, KLHL21, MELK, MNAT1, MTERF3,
NQO2, NRAS, NRG1, OSGIN1, PAX8, PDHX, PGRMC1, PIK3C3, PLS3, PLSCR4, PLXDC1, PLXNA1, PLXNB1, PODXL, PPP1R17, PSMA7, PSMC6, PVRIG, RFPL2, RFX1, RNASEH2A, RPL18, SEC61A2, SIKE1, SLC22A1,
SLC30A10, SLC38A6, SLC3A2, SNTB2, SPINK2, SPPL2B, SRGN, SSTR3, STAT5B, TNFRSF4, TSPAN3, YJU2, ZNF586, ZNF669, ZNF862
